# CPC006 MCF7 24H-a112550.cdx-11.1

Organism: Homo sapiens
Source: Enrichr library LINCS L1000 Chem Pert
Set type: genes differentially expressed after treatment with a drug or compound
Resource: https://clue.io/

Up-regulated or higher (57):
PWP1 PRKAG2 ARID5A GRID2 PLCE1 PRNP CLU CBLL1 CPA4 DYNC2LI1 ASMTL DUSP26 ADH5 DCAF10 CDH3 SNCA CPD CCL25 CEP68 ASRGL1 DSG2 SLC27A3 CROCC COLGALT2 CFAP68
EPN2 MIA2 CHCHD7 BCAT2 ARSD CD40 RSU1 BBLN AMACR GDI2 MAIP1 ATXN7L1 ADD3 STK10 CDHR1 ERLIN1 SDHAF3 DRD2 ENSA GAR1 CRY2 C2CD5 BTF3P11 TOPBP1 ACTL7A
TRIM13 CRTAP CEP76 UTP25 CYP2J2 PTK2B CAPN10

Down-regulated or lower (9):
APBB2, ATRX, FGFR4, GABBR1, IARS2, PPIB, PPID, TFDP1, TIMM17B
